Increased/decreased resistance to virus in Vero-E6|VERO C1008, Virus: MERS-CoV T1015N 0.1 MOI
Chlorocebus sabaeus, BioGRID ORCS

The viral screen identified genes that confer resistance (pro-viral) or sensitization (anti-viral) when targeted by sgRNAs, with a minimum FDR of 0.03 for non-targeting controls. These are indicated by a positive Z-score for enrichment (pro-viral genes knocked out) or depletion (anti-viral genes knocked out), respectively.

Cells: Vero-E6|VERO C1008 (African green monkey kidney cell line)
Setup: Virus Exposure, 7 Days, Virus: MERS-CoV T1015N 0.1 MOI
Phenotype: response to virus
Library: African green monkey CRISPRn  (CP0070) (CRISPRn, knockout, Cas9-v1)
Format: Pool, positive and negative selection
Genes scored: 21672
Analysis: Delta Z scores
Hit criterion: Score.1 (Z-score) > 2.17 OR Score.1 (Z-score) < -2.17
Study: Wei J (2020), PMID 33147444

Hits (798):
DPP4, AXIN1, ARID1A, ALG10, CTSL, MTF1, TMEM41B, SMARCC1, EIF4E2, ALG5, ALG6, GCNA, KDM6A, BCORL1, ADM5, LOC103242765, VPS11, ZNF24, BRD1, OAS3, UBL4A, VPS41, MMP9, PLSCR1, EHBP1,
PNPLA6, LOC103226369, NPHP3, VPS16, GNPTAB, VPS18, FOXK1, 103244037, LOC103215798, LOC103235425, PTP4A3, LIFR, HSPA1L, SNX20, RREB1, SPEN, SMARCB1, COQ8A, PDIA4, KIRREL1, 103235222, ANO1, ZFP90, NUFIP2, ATF5,
CAPS, SPTY2D1, RHBDD2, SPOP, LOC103239505, 103228679, MTCL3, SBK2, IFNAR1, ATP6V1C1, JUNB, ELOA, PCBD1, EPM2A, DHX35, LOC103215750, PRSS36, TAFA5, CYP11B1, CNGA3, ZNF426, MLLT1, GJA1, IGFBPL1, INPP5K,
VAX1, L3MBTL3, DEAF1, METRNL, GFUS, TEX51, SUV39H1, DCTN4, MIPOL1, WDR83, LOC103247354, DNASE1L1, SLC35D1, 103230306, LOC103222956, KPNA4, LOC103247071, LOC103226512, FAM162B, SPAG1, 103247524, ASTN2, SPC25, SLFN11, ZC3H15,
GAREM1, NDUFA12, LOC103232838, MAP3K2, INIP, 103221027, OR2A12, HK1, JMJD6, ADM, SZRD1, AMER1, TRPS1, ACVR1B, LOC103221769, KCNH2, QRFPR, TMEM45B, NSUN7, SUSD1, CDH22, DYRK1A, ARHGDIA, NF2, 103226620,
C8B, TMEM229A, GIMAP1, KAT7, BRD9, CCDC57, RAP1GAP2, SIGLEC9, CIPC, NAE1, 103219810, CHRNA1, LOC103215734, GPHB5, SGK2, DCUN1D5, RIDA, PHF14, HEATR5B, CIST1, FCHO1, HHEX, MN1, LOC103247283, LOC103232429,
ZNF48, ZC3H7A, 103218060, DEXI, FBXW11, TMX3, ANKRD16, LOC103215723, TAPT1, PAX6, HOXB3, LMO4, 103216782, SIRT2, GOLGA5, TMEM263, ZNF516, CAPN8, ZNF239, NHERF1, IRX5, EDEM3, GGNBP2, TXNRD3, KLK8,
RFPL4A, NO_SITE_168, NHERF2, PSPN, RAB35, GRAMD2B, RSAD1, 103232040, ZC3HAV1, TCF4, LOC119623674, CTSV, LAG3, CCDC141, USF2, HNF4A, APCDD1, ARC, ADAM28, AIP, TM4SF19, ZNRF1, RNF220, 103232976, 103234093,
SPECC1L, GSTZ1, ZAN, SMARCE1, CFAP97, LOC103247700, USF1, CARM1, PHLDB2, ATPAF1, PFN2, RORA, PLD6, ZNF721, 103222192, 103242012, CPO, 103235154, FBLN1, RGP1, AMBRA1, ZNF485, LOC103218030, LOC103242386, MBD4,
SLC9A5, ZMAT4, LOC103232430, 103222884, LOC103235341, LOC103235045, SCAF4, BATF2, ARNT, VSIG4, LRFN4, LOC103238715, LOC103242597, CALHM5, IL2RB, GREM1, KMT2D, LOC119623506, RAB4A, DHX29, 103227080, DCLRE1A, ITPRIP, LOC103245184, LOC103218612,
HYAL2, ARHGAP27, KCNIP2, 103221457, RSC1A1, MFHAS1, CLDN34, PDE7A, MCF2L, ANKS6, PDE1A, LOC103235785, FCHO2, 103227234, ENKUR, NO_SITE_170, ABHD8, CREBBP, 103218274, GPC1, FXYD5, PPP2R3A, LOC103215795, GIGYF2, FYRD1,
PCSK4, EBF3, 103246548, ZKSCAN7, CERK, BOD1, ARPP21, PRMT5, NO_SITE_89, ADAM7, ZNF304, MICU3, HOXC8, CHIC2, FAM3B, LOC103243461, EPCIP, SYT16, FAN1, OST4, E4F1, TAT, SKOR2, NME9, SIRPB2,
SPMIP4, UBQLN3, LOC103247066, NOTCH3, CLDN23, ATOSB, 103228659, 103222894, LOC103224299, PLOD1, ZNF628, CHRNG, SLC35F1, REST, ARL14EP, TMOD1, IVNS1ABP, ERICH4, ZBTB7A, MSX1, GJA10, MBOAT7, OTOL1, CPN2, SYT11,
ACOT9, TNFRSF8, NT5M, EMILIN1, PITPNM2, LOC103241957, LOC103224840, GJA5, ABLIM3, SYT1, NO_SITE_8, TRIP4, HAPLN1, RYBP, TICAM2, GJA9, RNPEP, SCARF2, CCNP, NTN1, LOC103227550, CSRNP2, ETV1, NIPA2, LOC103240311,
MTTP, COL14A1, ASGR1, PINX1, SAMD11, ZNF695, ZNF552, TRIQK, 103243339, LOC103245175, LOC103222950, RBMS2, MKRN2OS, LOC103234663, 103223595, SLC7A1, ZCCHC17, ZNF428, CLEC3B, LRRC3C, TMEM97, C17H6orf15, STK26, INPP4A, LOC103224246,
DYNLT1, HCFC2, LOC103234513, TSPAN13, CLCN6, METTL6, CBX1, HCST, LOC103231363, FERMT1, TESK2, PIM3, YY1, CACNG7, PLCD1, IL17D, 103214904, MTA3, LOC103224842, DDIT4, DCAF10, GPR89A, CIB1, MED12L, TRIO,
HNRNPA2B1, LOC103239917, ITIH2, GUCA1A, MBNL1, SUN2, ETNK2, MSL3, DCDC2, AJUBA, ANKS3, CYP1B1, LOC103237816, NUDT5, LOC103225889, SNX24, R3HCC1L, SUGT1, ABCG1, HEATR6, PTPRS, CD14, ZNF225, TMEM82, MRAP,
MPV17, ZBTB1, RNF5, DCUN1D1, LOC103223202, ZNF343, LOC103223774, LOC103227952, ENPP6, MYB, CD248, ARR3, LOC103247890, LOC103235563, NETO2, NPL, LOC103218638, NUP62, SF3B2, PKD1, TRAPPC12, TMEM139, HOXA9, CCDC78, CAPZA3,
SLC39A7, MTSS2, CCDC3, MYH16, GCNT2, 103220862, POU6F2, WNT2B, PCMT1, DNASE1L2, ACP5, RPS6KA1, BAG5, TLR5, FBXO42, CYGB, LOC103234965, LOC103234358, LOC103235830, CSGALNACT2, LOC103248765, C2CD5, LOC103221295, AHCY, CTDSPL,
PAF1, LOC103234288, 103226829, COX7A2L, KRTAP4-3, AHSA1, PLXNA4, VMP1, 103218097, C15H3orf80, FOXK2, RASD1, PNN, SEPTIN12, MISP3, BECN1, XPO7, SLC1A1, PRPS2, CDK8, 103242443, TECRL, DMRTA2, MCM9, RXFP2,
PCSK1, SECTM1, PDCD6IP, RAB38, LOC103219928, MAPK8IP2, RAD9A, MRPL17, ZNF366, BRD4, SEC61B, LSAMP, PTPN21, RASA3, LRMDA, HSD17B14, PAIP1, KLF8, SNORC, NADK2, CEP135, TLN1, LOC103227348, SP1, INSYN2A,
RBM46, NPTN, LOC103247856, STAP2, LOC103240990, CRAT, PCNX1, AGTRAP, COPE, HGS, PLAUR, COL11A2, GSG1, CRIP1, SLC66A3, PRAF2, IL6ST, PIGH, CHD1, CCNL1, GLIS2, PAK6, KDSR, MGAT5, RYR3,
CD68, LOC103218789, MMP15, MEOX1, MAST4, IRAG1, PRKCE, LOC103230492, ENKD1, CCDC112, PPP2CB, ANGEL1, HACD2, WNT9B, TSR3, UFL1, LOC103235005, H2BC4, FKTN, GPAA1, ELAC1, LOC103239056, EPB41, APCS, AAGAB,
FOXRED1, H4C16, OXSR1, GFM2, INPP4B, TNFAIP8L1, TAX1BP1, FHIP1B, ST8SIA2, TXNL4A, H2AX, DICER1, NO_SITE_62, SH3BGRL3, BMP10, LOC103221962, LRIT1, KAT6A, TNFRSF18, RGS18, LOC103248945, FAT1, MRPL48, IGSF3, C12H9orf153,
ZNF329, LIPT1, PHKA2, PHIP, LOC103235194, USP40, CAPN1, RBP5, LOC103235742, TAF1L, NTRK3, GLI1, SYS1, PBX4, 103238332, N4BP1, LOC103223245, POLG, WDR4, LOC103241594, ATRX, FAM131B, SEPTIN2, LOC103245846, FOXP1,
LY9, LOC103241654, BACH1, 103228796, LOC103247450, BARHL1, LOC103247293, TSKS, PHF12, PIGU, MPP2, KCNIP3, LRRC47, RBM15, UNC13D, CASK, ODAM, LOC103219019, 103237850, STARD7, C23H5orf63, SECISBP2, DTWD2, 103247821, RLF,
CCDC15, ZSWIM4, ZNF596, KLHL36, MRPS12, SPATA6, TBX19, COX5B, ARFGAP3, TMEM161B, MARK3, ZZZ3, LOC103247914, DBH, NEURL2, GLS, SLC9A7, PDGFB, LRRC75B, LYG2, UHRF1, FEN1, GGH, CXXC1, ZFAND4,
VPS51, TMEM203, TEFM, GTPBP8, KIAA1549L, LYRM7, BCOR, ANKZF1, DPH5, C8H8orf74, METTL26, SGCA, ZNF124, SRF, EXPH5, USP32, RAVER1, GALM, LOC103230569, TMEM160, MTERF4, UBE2F, KLF2, FBXO10, LIMD1,
CGAS, CC2D2B, COP1, TARBP2, NUDCD3, LYPLAL1, MECR, ITGA7, 103219379, CYP2C9, PIGC, WDR48, ECSIT, BRPF3, 103223112, RESF1, ZNF285, STX3, STRADA, PIGS, ZMIZ2, HSPA8, GJB2, DPM3, NANS,
LY6E, THUMPD1, APBA2, MYOD1, 103219335, UNC80, CBLB, RAPH1, GALNT2, PIGM, HNRNPH3, PPP3R2, TEX11, MTG1, SP140, 103225326, SCNN1D, GALE, MRGPRX2, EFS, HEMK2, LOC103221304, RNASEH2A, 103214325, HMMR,
TNP2, 103223588, LOC103247788, IGF2BP3, LOC103241009, PARS2, PRSS50, NUP210, WNK1, PIGA, PTPMT1, RAB40A, EDDM3A, LOC103247158, CHMP1B, UIMC1, STK40, SPATA2, COG7, KDM3B, ACOT7, DPM1, MIB1, ADPRHL1, ILK,
PPM1F, MNT, TRIM39, DET1, HEPACAM2, MAP3K9, DOT1L, POGZ, TRIB1, PIGK, CAPZA2, SCYL1, PIGB, MOSPD2, PIGW, PIGL, DAZAP2, TRAF3, BPTF, PIGV, PIGT, CYLD, SGF29
